Organism: Homo sapiens
Source: CM4AI KOLF21J CRISPRi Gene Perturbation Atlas, Harmonizome

Up-regulated genes (270):
ABCA12, ABHD1, ACKR3, ACVRL1, ADAM12, ADAMTS6, ADGRG1, ADGRV1, AIF1, AJM1, ALDH3A2, ALDH8A1, ALDOB, AMIGO1, ANGPTL3, ANKRD30A, ANXA8, APLN, APOBEC3G, ARG1, ARMH2, ARSL, ART1, ASCL3, ASCL5,
ATAD3C, ATP10B, BATF3, BAZ1A, BCAS1, BCO2, BHLHA15, BRWD1, BTBD16, C17orf113, C17orf78, C2CD4C, C5orf58, CATSPERD, CCN2, CCR9, CD101, CD200R1, CD7, CDCP2, CDH12, CEACAM8, CEBPA, CELA2A, CFAP73,
CFAP90, CHEK2, CHRNB2, CLCA4, CLCF1, CLDN18, CLEC4D, CMKLR2, CMTR1, CNTD1, CNTNAP3C, CSF1R, CTAGE1, CTSF, CXCL1, CYP2E1, DDX56, DES, DHRS11, DHX40, DMRT1, DUSP29, ECE2, ELF4, EMCN,
EMILIN1, EPHA7, EPHB3, EPHX4, EVI5, EXOC3L1, F5, FAM234B, FAM78B, FGD2, FGF22, FPR2, FPR3, GAPDHS, GFAP, GJA5, GJA9, GLYATL3, GOLGA6L10, GPR162, GPR87, GPRASP1, GREM1, GSC2, GUCY1A1,
GUCY2D, H4C8, HCRT, HGD, HHEX, HLF, HLX, HRH4, IL11, IL17D, INSL3, IP6K3, IQCN, IRX4, KCNA5, KDM7A, KLB, KLF6, KLHL18, KLHL33, KLK6, KRTAP5-11, LAMP3, LCP1, LILRB3,
LIPA, LKAAEAR1, LOXHD1, LRG1, LRRC3, LRRC70, LRRC71, LRRC73, MAB21L3, MAGEA4, MAPRE3, MC5R, MCM8, MDGA1, MEPE, MEX3C, MFAP5, MFSD6, MFSD6L, MGAM2, MIP, MMP3, MMRN1, MPP4, MPZL2,
MRLN, MUC5B, MYH13, MYO9A, MYOM3, NIPBL, NLRP10, NLRP7, NPFFR1, NPIPA8, NPIPB9, NR5A1, NRIP2, NWD1, NWD2, NYX, OPA1, OSBPL10, OTC, PAX7, PCDHA1, PCDHB14, PCDHB15, PCDHGA4, PCDHGA5,
PDE6B, PF4V1, PHOX2A, PLA2G4D, PLA2G6, PLD5, PLIN4, PMAIP1, PMPCB, POPDC2, PPP1R27, PRDM5, PRIMA1, PRXL2A, PSMC3, PTGES2, PTK2B, RASD2, ROBO4, RP1L1, RPA4, RPAP1, RPL3L, RTP1, RUNDC3A,
S100A2, SCN2A, SDCCAG8, SEC22A, SEMA4F, SEPTIN12, SERPINE3, SGSM1, SLC22A14, SLC22A24, SLC30A1, SLC39A14, SLC4A10, SLC5A5, SLC5A9, SLCO4C1, SMPD3, SPACA7, SPATS1, SPDYE11, SPEGNB, SPHK1, SPINK13, SPMIP3, SPMIP9,
SPRED3, SRA1, SRGN, STRIT1, STX1A, SVBP, TBATA, TBPL2, TBXA2R, TEX55, TF, TGM6, TICAM1, TLR5, TMEM132E, TMEM225B, TMEM232, TMEM233, TMPRSS7, TNFSF4, TOMT, TP53AIP1, TP73, TPPP, TRPV5,
TSGA10IP, TSPAN19, TTC9B, TUBB6, TUT4, UBQLN1, UNC5CL, UPP2, URI1, VSIG10, WDFY4, WEE2, WFDC13, WWP2, ZBED6, ZC3H11D, ZMAT3, ZMYND12, ZPBP, ZSCAN29

Silenced gene: CTNNA1
